etretinate
Homo sapiens, Harmonizome dataset LINCS L1000 CMAP Chemical Perturbation Consensus Signatures

Set type: small molecule perturbation
Association: gene-small molecule associations by differential expression of gene following small molecule perturbation
Measurement: gene expression by L1000 assay

Increased expression (2):
- CASP10 (caspase 10)
- NFKBIB (NFKB inhibitor beta)
